Set: Dexmedetomidine_Hs 766T
Species: Homo sapiens
Database: Harmonizome dataset Tahoe Therapeutics Tahoe 100M Perturbation Atlas
Description: Dexmedetomidine perturbation in Hs 766T cell line (Tahoe Therapeutics)
Set type: drug perturbation
Association: gene-drug perturbation associations by differential expression of gene following drug perturbation
Measurement: gene expression by RNA-seq

Increased expression (100):
- CD55 (CD55 molecule (Cromer blood group))
- FLNB (filamin B)
- TIMP3 (TIMP metallopeptidase inhibitor 3)
- POTEF (POTE ankyrin domain family member F)
- RPS21 (ribosomal protein S21)
- GAPDH (glyceraldehyde-3-phosphate dehydrogenase)
- TMSB10 (thymosin beta 10)
- PTMA (prothymosin alpha)
- STC1 (stanniocalcin 1)
- B2M (beta-2-microglobulin)
- LMNA (lamin A/C)
- TPT1 (tumor protein, translationally-controlled 1)
- RPLP2 (ribosomal protein lateral stalk subunit P2)
- RPS8 (ribosomal protein S8)
- PODXL (podocalyxin like)
- LDHA (lactate dehydrogenase A)
- PGK1 (phosphoglycerate kinase 1)
- MT2A (metallothionein 2A)
- S100A10 (S100 calcium binding protein A10)
- RPS6 (ribosomal protein S6)
- RPL11 (ribosomal protein L11)
- H1-0 (H1.0 linker histone)
- S100A9 (S100 calcium binding protein A9)
- RPS24 (ribosomal protein S24)
- BCL2L1 (BCL2 like 1)
- HSPG2 (heparan sulfate proteoglycan 2)
- CLU (clusterin)
- RPS13 (ribosomal protein S13)
- YWHAB (tyrosine 3-monooxygenase/tryptophan 5-monooxygenase activation protein beta)
- HLA-B (major histocompatibility complex, class I, B)
- KRT17 (keratin 17)
- BCAR3 (BCAR3 adaptor protein, NSP family member)
- ENO1 (enolase 1)
- TMSB4X (thymosin beta 4 X-linked)
- DPYD (dihydropyrimidine dehydrogenase)
- MKI67 (marker of proliferation Ki-67)
- GPRC5A (G protein-coupled receptor class C group 5 member A)
- RPS3 (ribosomal protein S3)
- IL1RAPL1 (interleukin 1 receptor accessory protein like 1)
- IFITM3 (interferon induced transmembrane protein 3)
- ACTN4 (actinin alpha 4)
- SRRM2 (serine/arginine repetitive matrix 2)
- EGR1 (early growth response 1)
- FLNA (filamin A)
- PPDPF (pancreatic progenitor cell differentiation and proliferation factor)
- RPS12 (ribosomal protein S12)
- RPS19 (ribosomal protein S19)
- RPLP1 (ribosomal protein lateral stalk subunit P1)
- FOSL1 (FOS like 1, AP-1 transcription factor subunit)
- RPL37 (ribosomal protein L37)
- ARL6IP1 (ARL6 interacting reticulophagy regulator 1)
- PALM2AKAP2 (PALM2 and AKAP2 fusion)
- IFITM1 (interferon induced transmembrane protein 1)
- ITGA6 (integrin subunit alpha 6)
- TPX2 (TPX2 microtubule nucleation factor)
- ZC3HAV1 (zinc finger CCCH-type containing, antiviral 1)
- SLC25A5 (solute carrier family 25 member 5)
- PFN1 (profilin 1)
- PALLD (palladin, cytoskeletal associated protein)
- MSN (moesin)
- ANXA2 (annexin A2)
- HSP90AB1 (heat shock protein 90 alpha family class B member 1)
- NUCKS1 (nuclear casein kinase and cyclin dependent kinase substrate 1)
- PHLDB2 (pleckstrin homology like domain family B member 2)
- ZMYND8 (zinc finger MYND-type containing 8)
- RALY (RALY heterogeneous nuclear ribonucleoprotein)
- RPL5 (ribosomal protein L5)
- RASAL2 (RAS protein activator like 2)
- PKM (pyruvate kinase M1/2)
- IFI6 (interferon alpha inducible protein 6)
- LRRFIP1 (LRR binding FLII interacting protein 1)
- ACTG1 (actin gamma 1)
- TOP2A (DNA topoisomerase II alpha)
- VCL (vinculin)
- CAV1 (caveolin 1)
- TAGLN2 (transgelin 2)
- RPL26 (ribosomal protein L26)
- ATP1B1 (ATPase Na+/K+ transporting subunit beta 1)
- FOXO1 (forkhead box O1)
- BLCAP (BLCAP apoptosis inducing factor)
- WASF2 (WASP family member 2)
- RPL23 (ribosomal protein L23)
- GNAS (GNAS complex locus)
- RPS25 (ribosomal protein S25)
- RPL37A (ribosomal protein L37a)
- SH3BGRL3 (SH3 domain binding glutamate rich protein like 3)
- ZMIZ1 (zinc finger MIZ-type containing 1)
- ITGA2 (integrin subunit alpha 2)
- S100A2 (S100 calcium binding protein A2)
- PRRC2C (proline rich coiled-coil 2C)
- IFI27 (interferon alpha inducible protein 27)
- KRT6A (keratin 6A)
- EPHA2 (EPH receptor A2)
- MIDN (midnolin)
- IGF2 (insulin like growth factor 2)
- RPL7A (ribosomal protein L7a)
- RPS27A (ribosomal protein S27a)
- RPL9 (ribosomal protein L9)
- NEK7 (NIMA related kinase 7)
- CNRIP1 (cannabinoid receptor interacting protein 1)

Decreased expression (100):
MEF2A, ANXA1, MYOF, SLC5A3, ERO1A, QKI, LGR4, CANX, ESYT2, SUCO, ABCA1, LMAN1, ZCCHC7, NRIP1, HSPA5, SCD, IARS1, NAMPT, SRP54, NFATC2, PPARG, FRMD6, ITCH, GRB10, ABI3BP,
RAI14, HSP90B1, MBOAT2, VEGFA, TTC3, COG6, PRKAG2, FNIP1, RASA3, DLG1, TNKS, KIF16B, IL1RAP, ERBIN, ANKIB1, EZR, TNKS2, MORF4L2, SMURF1, COPA, ZEB1, LOXL2, GARS1, FNBP4, PIAS2,
KDM7A, HERC3, TRAM1, DOK5, MARCHF6, COPB1, PRRC1, CHKA, VPS41, RUNX1, FHIP1A, ATP9A, EEPD1, PIK3C2A, COG5, RNF145, PRAG1, DENND4C, MANBA, SPIRE1, NPEPPS, ARHGEF10, ATP13A3, SPTLC1, RNF220,
BIRC3, NFIA, OSBPL2, USP24, FUT8, ARF4, ZNF638, RLIM, USP3, PPP4R1, TMF1, RC3H1, AKAP9, PJA2, FAM107B, EPB41, SNX13, PER3, HIF1A, SENP6, VPS13A, IFRD1, MKLN1, ASAP1, ZMYM2
